Organism: Homo sapiens
Source: Enrichr library RNAseq Automatic GEO Signatures Human
Set type: genes differentially expressed between conditions of a GEO RNA-seq study

Up-regulated or higher (250):
AARD, ABCD1, AC009961.5, AC010547.9, ACBD4, ACTR1B, ADAMTS7P4, ADGRD1, AGO4, AMPD3, AMZ2, AMZ2P1, ANKRA2, ANKRD11, APLF, APOBEC3C, APOBEC3D, APOBEC3F, ARL2, ATF4, ATP6V1E2, ATP8A2, B3GALT4, B4GALT5, BBC3,
BBLN, BCKDHA, BCL2A1, BCL2L1, BSCL2, BTG1, C11orf68, C19orf67, C1RL, C4orf33, CAPS, CARF, CAT, CAV1, CBX3P2, CBX7, CCNDBP1, CCNG1, CCT6B, CDC14A, CDNF, CEACAM21, CEMP1, CEP70, CLIP2,
CLUHP3, CMAHP, COMMD5, COX17, COXFA4L2, CTB-52I2.4, CTC-422A18.2, CTD-2574D22.6, CUL7, CYTIP, DDB2, DDX4, DDX59, DENND1B, DENND2B, DHX58, DNAH1, DOCK11, DOK1, DORIP1, DRAM1, DUSP22, DUSP5, EBI3, EIF2D,
ENO3, EPS15, ETS1, ETV6, ETV7, EXD3, F8, FAHD2B, FAHD2CP, FAM219A, FAS, FBXW4, FDXR, FRG1BP, FRG1CP, GADD45A, GARS1, GATAD1, GCSAM, GNG2, GPR171, GPR84, GSTK1, GVINP1, H2AB3,
H6PD, HADHB, HDAC5, HLA-A, HLA-DOA, HLA-DPA1, HLA-DPB1, HLA-DQA1, HLA-DRA, HLA-F, HMSD, HOXA3, HYAL4, IL10RA, ING4, INHBC, INPP5B, IRF5, IRF9, ITGAM, ITIH4, KHNYN, KRT8P12, LIN7A, LINC00674,
LOXL3, LRRC74BNL, LYPLAL1, LYRM9, MARS1, MEI1, MIF4GD, MOB3C, MS4A8, MTHFD2, MTRNR2L1, MTRNR2L12, MTRNR2L6, MTRNR2L8, MYL5, MYO1G, MYO3B, NCF2, NCF4, NCK2, NECAP2, NECTIN2, NEURL3, NFKBIA, NFKBIL1,
NICN1, NLRX1, NPIPP1, NR4A3, NT5M, NUB1, NUDT6, OFD1, OGT, OPTN, OR2AS1P, OR2T10, PARP14, PCK2, PCMTD1, PDCD1LG2, PDZPH1P, PGPEP1, PIK3C2B, PIPOX, PLA2G4F, PLA2G6, PLCG2, PLPP6, PNRC1,
POPDC2, PPM1M, PRDX5, PSAT1, PTPRVP, PYCR1, RAB39B, RAB9A, RFTN1, RHOQ, RINL, RNF141, RNF43, RP11-114F3.5, RP11-215D10.1, RP11-705C15.2, RPL32P29, RPSAP9, RRAS, RRM2B, SDAD1P1, SERF1B, SESN2, SEZ6, SH2D1A,
SH3BGRL, SIAH1, SIRT3, SLC2A4RG, SLC37A3, SLC4A5, SMAP2, SMIM14, SMIM19, SNX11, SPATA20, SPG11, STAC3, STAT5B, SULT1A4, SUPT7L, TCEA2, TGFBR3, TMCC2, TMEM143, TMEM198B, TMEM219, TMEM267, TMEM35B, TMEM8B,
TMEM92, TNFAIP3, TNNC1, TRADD, TRAF1, TRAPPC6A, TRIB3, TRIM66, TRPA1, TTLL1, UBA7, UPB1, USP35, VMA22, VPS28, WASHC1, WASHC3, WIPI1, ZBTB32, ZBTB38, ZCRB1, ZMAT3, ZNF641, ZNF846, ZSWIM4

Down-regulated or lower (250):
AHSA1, AKAP1, ALDH1B1, ALG3, ALG8, ALYREF, ANAPC1, ARMC6, ATAD3A, ATIC, BAG2, BOP1, BRI3BP, BYSL, C1QBP, CAD, CALR, CARNMT1, CCDC47, CCDC86, CCT2, CCT3, CCT6A, CHCHD4, CHD4,
CHERP, CLN6, CLPTM1L, CLUH, COA7, COLGALT1, COPRS, CTPS1, CUL4A, CYCS, DCTPP1, DDX21, DDX46, DDX55, DHX30, DHX33, DHX37, DHX9, DNAJB1, DNAJC11, DPH2, DUS3L, EBNA1BP2, EFTUD2, EIF1AD,
EIF2B5, EIF3B, EIF4A1, EIF4A3, EIF4G1, EIF5A, EIF5B, ESF1, EXOSC2, FARSA, FARSB, FGF9, FKBP4, FTSJ3, FXN, GAR1, GATAD2A, GCSH, GCSHP5, GEMIN4, GNL3, GPATCH4, GRWD1, GTF2H2, GTPBP4,
H3C12, HCFC1, HEATR1, HEATR3, HNRNPD, HNRNPM, HSP90AA1, HSP90AB1, HSP90B1, HSPA4, HSPA5, HSPD1, HSPE1, HYAL2, ICMT, IDH3A, IFRD2, IL20RB, IMP4, IPO4, KNOP1, LDHA, LETM1, LIN28B, LOX,
LRTM3, LYAR, MAP1B, MCAT, METTL1, MPDU1, MRM1, MRM2, MRPL12, MRPL17, MRPS34, MRPS7, MRTO4, MT1X, MTPAP, MUM1, MYBBP1A, MYO19, NAA15, NAA16, NAT10, NCLN, NDC1, NIP7, NLN,
NME1, NOC2L, NOL11, NOL6, NOL8, NOL9, NOLC1, NOP16, NOP2, NOP56, NR2C2AP, NTHL1, NUCLEOLIN, NUDC, NUP188, PAGR1, PAK1IP1, PARP1, PDCD11, PDIA4, PDSS1, PES1, PFAS, PHB1, PIGW,
PMM2, PNO1, PNPT1, POLR1A, POLR1B, POLR1F, POLR1G, POLR3B, POLR3G, POLR3H, POLR3K, POMGNT2, PPAN, PPRC1, PRKDC, PRMT5, PRPF8, PTBP1, PUM3, PUS1, PUS7, RAB38, RBM14, RCC1, REP15,
RP11-603J24.9, RP11-74D7.1, RPL17-C18orf32, RRP1, RRP12, RRP15, RRP1B, RRP9, SAMD1, SAPCD2, SARS2, SCFD2, SDF2L1, SEH1L, SETD1A, SHMT1, SHQ1, SLC19A1, SLC19A2, SLC25A10, SLC29A1, SLC38A5, SLC5A6, SLIRP, SMARCA4,
SNRNP25, SPOUT1, SRM, SRRT, SRSF1, STOML2, STRA13, TBL3, TCP1, TERT, TFB2M, TFDP1, TIMM17A, TIMM21, TMEM201, TMX2, TOE1, TOMM40, TOMM6, TRIM28, TRMT5, TSR1, TTC27, TUBA1C, TUBA4A,
TUBGCP4, TUFM, TWNK, U2AF2, UBE3D, UBTF, UMPS, URB1, URB2, UTP14A, UTP15, UTP20, VARS1, WDR12, WDR3, WDR4, WDR46, WDR77, XPO4, XXYLT1, ZMPSTE24, ZMYND19, ZNF180, ZNF511, ZWILCH

Set: Lymphomas Indicates Subtype Microenvironments GSE131261 1
Study: GSE131261
